Gene list: Darinaparsin_HepG2/C3A
Species: Homo sapiens
Database: Harmonizome dataset Tahoe Therapeutics Tahoe 100M Perturbation Atlas
Description: Darinaparsin perturbation in HepG2/C3A cell line (Tahoe Therapeutics)
Set type: drug perturbation
Association: gene-drug perturbation associations by differential expression of gene following drug perturbation
Measurement: gene expression by RNA-seq

Increased expression (100):
- SERPINA1 (serpin family A member 1)
- AKAP12 (A-kinase anchoring protein 12)
- IGFBP1 (insulin like growth factor binding protein 1)
- ERRFI1 (ERBB receptor feedback inhibitor 1)
- MT2A (metallothionein 2A)
- TIMP1 (TIMP metallopeptidase inhibitor 1)
- DCBLD2 (discoidin, CUB and LCCL domain containing 2)
- HIVEP2 (HIVEP zinc finger 2)
- EXT1 (exostosin glycosyltransferase 1)
- KYNU (kynureninase)
- DTNA (dystrobrevin alpha)
- PLIN2 (perilipin 2)
- ATXN1 (ataxin 1)
- RPLP0 (ribosomal protein lateral stalk subunit P0)
- TSC22D2 (TSC22 domain family member 2)
- IGF2BP2 (insulin like growth factor 2 mRNA binding protein 2)
- GBE1 (1,4-alpha-glucan branching enzyme 1)
- FTL (ferritin light chain)
- NEDD4L (NEDD4 like E3 ubiquitin protein ligase)
- GRB10 (growth factor receptor bound protein 10)
- FHIP1A (FHF complex subunit HOOK interacting protein 1A)
- INTS6 (integrator complex subunit 6)
- SVIL (supervillin)
- GPC6 (glypican 6)
- MYO1B (myosin IB)
- PDLIM5 (PDZ and LIM domain 5)
- ASPH (aspartate beta-hydroxylase)
- BIRC3 (baculoviral IAP repeat containing 3)
- DSPP (dentin sialophosphoprotein)
- KIAA1217 (KIAA1217)
- BNIP3 (BCL2 interacting protein 3)
- ZBTB38 (zinc finger and BTB domain containing 38)
- PITPNC1 (phosphatidylinositol transfer protein cytoplasmic 1)
- KIF21A (kinesin family member 21A)
- DUSP16 (dual specificity phosphatase 16)
- RDX (radixin)
- BBX (BBX high mobility group box domain containing)
- SAMD4A (sterile alpha motif domain containing 4A)
- ZBTB10 (zinc finger and BTB domain containing 10)
- ABTB2 (ankyrin repeat and BTB domain containing 2)
- SLC41A2 (solute carrier family 41 member 2)
- CCL20 (C-C motif chemokine ligand 20)
- GLS2 (glutaminase 2)
- DST (dystonin)
- DDIT4 (DNA damage inducible transcript 4)
- ACSL5 (acyl-CoA synthetase long chain family member 5)
- TENM1 (teneurin transmembrane protein 1)
- CCDC88A (coiled-coil and HOOK domain protein 88A)
- EIF5B (eukaryotic translation initiation factor 5B)
- FRMD5 (FERM domain containing 5)
- ANXA5 (annexin A5)
- MT1X (metallothionein 1X)
- GAPDH (glyceraldehyde-3-phosphate dehydrogenase)
- SNX13 (sorting nexin 13)
- RPS2 (ribosomal protein S2)
- HILPDA (hypoxia inducible lipid droplet associated)
- GMDS (GDP-mannose 4,6-dehydratase)
- NFATC2 (nuclear factor of activated T cells 2)
- SLC7A11 (solute carrier family 7 member 11)
- RAD51B (RAD51 paralog B)
- GPATCH2L (G-patch domain containing 2 like)
- VCAN (versican)
- FHIT (fragile histidine triad diadenosine triphosphatase)
- SEC62 (SEC62 preprotein translocation factor)
- KLF10 (KLF transcription factor 10)
- TMBIM6 (transmembrane BAX inhibitor motif containing 6)
- JARID2 (jumonji and AT-rich interaction domain containing 2)
- TBC1D5 (TBC1 domain family member 5)
- TBC1D23 (TBC1 domain family member 23)
- RPS5 (ribosomal protein S5)
- ERLIN1 (ER lipid raft associated 1)
- PNRC1 (proline rich nuclear receptor coactivator 1)
- PALLD (palladin, cytoskeletal associated protein)
- GPR39 (G protein-coupled receptor 39)
- SPTAN1 (spectrin alpha, non-erythrocytic 1)
- AGAP1 (ArfGAP with GTPase domain, ankyrin repeat and PH domain 1)
- TOP2A (DNA topoisomerase II alpha)
- UGT2B7 (UDP glucuronosyltransferase family 2 member B7)
- MT1E (metallothionein 1E)
- EIF2AK2 (eukaryotic translation initiation factor 2 alpha kinase 2)
- CAPRIN2 (caprin family member 2)
- YAP1 (Yes1 associated transcriptional regulator)
- MAP4K3 (mitogen-activated protein kinase kinase kinase kinase 3)
- FOSL2 (FOS like 2, AP-1 transcription factor subunit)
- NT5C3A (5'-nucleotidase, cytosolic IIIA)
- INSIG2 (insulin induced gene 2)
- TRIO (trio Rho guanine nucleotide exchange factor)
- FERMT2 (FERM domain containing kindlin 2)
- DNAJC3 (DnaJ heat shock protein family (Hsp40) member C3)
- FAM13A (family with sequence similarity 13 member A)
- FAM117B (family with sequence similarity 117 member B)
- VIM (vimentin)
- RPL27 (ribosomal protein L27)
- PPP1R15A (protein phosphatase 1 regulatory subunit 15A)
- SERTAD2 (SERTA domain containing 2)
- CD55 (CD55 molecule (Cromer blood group))
- STK38L (serine/threonine kinase 38 like)
- WWOX (WW domain containing oxidoreductase)
- TNFRSF10D (TNF receptor superfamily member 10d)
- SNX14 (sorting nexin 14)

Decreased expression (100):
- IGF2 (insulin like growth factor 2)
- SERPINE1 (serpin family E member 1)
- FN1 (fibronectin 1)
- APOB (apolipoprotein B)
- C3 (complement C3)
- GPC3 (glypican 3)
- RPS27A (ribosomal protein S27a)
- UBC (ubiquitin C)
- RERE (arginine-glutamic acid dipeptide repeats)
- EML4 (EMAP like 4)
- NKD1 (NKD inhibitor of Wnt signaling pathway 1)
- EEF2 (eukaryotic translation elongation factor 2)
- SLC38A2 (solute carrier family 38 member 2)
- MAP4K4 (mitogen-activated protein kinase kinase kinase kinase 4)
- TRIM26 (tripartite motif containing 26)
- NAP1L1 (nucleosome assembly protein 1 like 1)
- SERPINA3 (serpin family A member 3)
- HSP90AB1 (heat shock protein 90 alpha family class B member 1)
- SCD (stearoyl-CoA desaturase)
- ENO1 (enolase 1)
- PTPRM (protein tyrosine phosphatase receptor type M)
- TMEM123 (transmembrane protein 123)
- RBM39 (RNA binding motif protein 39)
- TM4SF1 (transmembrane 4 L six family member 1)
- JMJD1C (jumonji domain containing 1C)
- ELL2 (elongation factor for RNA polymerase II 2)
- MAML2 (mastermind like transcriptional coactivator 2)
- FBF1 (Fas binding factor 1)
- PLCB1 (phospholipase C beta 1)
- CFB (complement factor B)
- A2M (alpha-2-macroglobulin)
- RPS12 (ribosomal protein S12)
- ATP1B1 (ATPase Na+/K+ transporting subunit beta 1)
- RALGAPA2 (Ral GTPase activating protein catalytic subunit alpha 2)
- PTTG1IP (PTTG1 interacting protein)
- VMP1 (vacuole membrane protein 1)
- RPL37A (ribosomal protein L37a)
- ACSL4 (acyl-CoA synthetase long chain family member 4)
- MDM2 (MDM2 proto-oncogene)
- EIF3A (eukaryotic translation initiation factor 3 subunit A)
- CTNNA1 (catenin alpha 1)
- TF (transferrin)
- IGF1R (insulin like growth factor 1 receptor)
- PCBP2 (poly(rC) binding protein 2)
- SORL1 (sortilin related receptor 1)
- ITGA1 (integrin subunit alpha 1)
- PEG10 (paternally expressed 10)
- KIF5B (kinesin family member 5B)
- STAU1 (staufen double-stranded RNA binding protein 1)
- RPL23 (ribosomal protein L23)
- RPS3 (ribosomal protein S3)
- SOD2 (superoxide dismutase 2)
- EPS8 (EGFR pathway substrate 8, signaling adaptor)
- ZFAND3 (zinc finger AN1-type containing 3)
- ELF2 (E74 like ETS transcription factor 2)
- RUNX1 (RUNX family transcription factor 1)
- ITIH2 (inter-alpha-trypsin inhibitor heavy chain 2)
- SESTD1 (SEC14 and spectrin domain containing 1)
- ITGA2 (integrin subunit alpha 2)
- DSCAM (DS cell adhesion molecule)
- APOE (apolipoprotein E)
- UBASH3B (ubiquitin associated and SH3 domain containing B)
- VPS54 (VPS54 subunit of GARP complex)
- RPS24 (ribosomal protein S24)
- MBNL3 (muscleblind like splicing regulator 3)
- LDHA (lactate dehydrogenase A)
- DENND4A (DENN domain containing 4A)
- TBC1D8 (TBC1 domain family member 8)
- EPAS1 (endothelial PAS domain protein 1)
- PDGFB (platelet derived growth factor subunit B)
- DHRS3 (dehydrogenase/reductase 3)
- CPEB4 (cytoplasmic polyadenylation element binding protein 4)
- BMPR2 (bone morphogenetic protein receptor type 2)
- SELENOP (selenoprotein P)
- FLNB (filamin B)
- MCL1 (MCL1 apoptosis regulator, BCL2 family member)
- ABTB3 (ankyrin repeat and BTB domain containing 3)
- HSPA5 (heat shock protein family A (Hsp70) member 5)
- SMAD3 (SMAD family member 3)
- ABI1 (abl interactor 1)
- LRRTM4 (leucine rich repeat transmembrane neuronal 4)
- HSP90B1 (heat shock protein 90 beta family member 1)
- PERP (p53 apoptosis effector related to PMP22)
- NEDD9 (neural precursor cell expressed, developmentally down-regulated 9)
- LYZ (lysozyme)
- FNDC3B (fibronectin type III domain containing 3B)
- RPL11 (ribosomal protein L11)
- ARHGAP9 (Rho GTPase activating protein 9)
- JUN (Jun proto-oncogene, AP-1 transcription factor subunit)
- GPAM (glycerol-3-phosphate acyltransferase, mitochondrial)
- EHBP1 (EH domain binding protein 1)
- SET (SET nuclear proto-oncogene)
- MYO6 (myosin VI)
- DOCK5 (dedicator of cytokinesis 5)
- FARP1 (FERM, ARH/RhoGEF and pleckstrin domain protein 1)
- ANKRD11 (ankyrin repeat domain 11)
- RPS17 (ribosomal protein S17)
- LRMDA (leucine rich melanocyte differentiation associated)
- ITPR2 (inositol 1,4,5-trisphosphate receptor type 2)
- PTPRF (protein tyrosine phosphatase receptor type F)
